BRD-K11640013_Sulfamethazine sodium salt_MCF7_6.0_h_10.0_um
Homo sapiens, Harmonizome dataset LINCS L1000 CMAP Signatures of Differentially Expressed Genes for Small Molecules

Set type: small molecule perturbation
Association: gene-small molecule associations by differential expression of gene following small molecule perturbation
Measurement: gene expression by L1000 assay

Increased expression (46):
SLC43A3, IL6, DLK1, CADM1, LY6E, RHOBTB3, COL6A3, AGTR1, CLEC5A, PPP1R15A, DHRS2, BCL2A1, MCL1, TM4SF1, PLSCR1, IL1R1, JUND, ALOX5, TPD52L1, ENO1, LASP1, COL1A2, EIF1, TNFSF10, IL1RN,
MAOA, BBLN, LEF1, PLAT, IFI16, CXCL8, CD74, AUTS2, PSMB3, NFKB2, DUSP1, PIP4K2B, ICAM1, RAC2, FMOD, CCL20, CHI3L1, SPRY2, PLOD2, TMEM259, SLC16A3

Decreased expression (38):
GZMK, PRF1, HNRNPD, ARL4C, CCL5, TNFRSF21, TFF1, CD96, CXCL9, TFPI, ITGAE, IGKV1-5, AFF1, JCHAIN, TAX1BP3, ARHGAP29, SNRNP25, KLHDC2, IGL, LAMB1, GZMA, DLD, TRBC1, LGMN, SLC30A1,
DEGS1, 1060P11.3, MALT1, TES, CALD1, PDE4D, CD8A, MTCL1, CXCL12, MAPK1IP1L, METRN, MAFB, EFNB2
